Gene list: CPC012 HA1E 6H-BRD-A27640568-10.0
Species: Homo sapiens
Database: Enrichr library LINCS L1000 Chem Pert
Set type: genes differentially expressed after treatment with a drug or compound
Resource: https://clue.io/

Up-regulated or higher (80):
- AASS (aminoadipate-semialdehyde synthase)
- ABCA4 (ATP binding cassette subfamily A member 4)
- ACSL1 (acyl-CoA synthetase long chain family member 1)
- ADH5 (alcohol dehydrogenase 5 (class III), chi polypeptide)
- AGO1 (argonaute RISC component 1)
- AKAP13 (A-kinase anchoring protein 13)
- ALDOA (aldolase, fructose-bisphosphate A)
- ANAPC13 (anaphase promoting complex subunit 13)
- APC2 (APC regulator of Wnt signaling pathway 2)
- ASCL1 (achaete-scute family bHLH transcription factor 1)
- ATP6V0E1 (ATPase H+ transporting V0 subunit e1)
- ATP8B2 (ATPase phospholipid transporting 8B2)
- BIRC2 (baculoviral IAP repeat containing 2)
- BTBD7 (BTB domain containing 7)
- BTF3P11 (basic transcription factor 3 pseudogene 11)
- C5 (complement C5)
- CACNA1G (calcium voltage-gated channel subunit alpha1 G)
- CCN1 (cellular communication network factor 1)
- CDH3 (cadherin 3)
- CEP76 (centrosomal protein 76)
- CLBA1 (clathrin binding box of aftiphilin containing 1)
- CNOT4 (CCR4-NOT transcription complex subunit 4)
- COLGALT2 (collagen beta(1-O)galactosyltransferase 2)
- CPD (carboxypeptidase D)
- CUL9 (cullin 9)
- CXCL2 (C-X-C motif chemokine ligand 2)
- DCAF11 (DDB1 and CUL4 associated factor 11)
- DNMT1 (DNA methyltransferase 1)
- DSP (desmoplakin)
- EGFR (epidermal growth factor receptor)
- ELK4 (ETS transcription factor ELK4)
- EPHX2 (epoxide hydrolase 2)
- ERAL1 (Era like 12S mitochondrial rRNA chaperone 1)
- FASTKD5 (FASTK mitochondrial RNA regulator 5)
- FLJ42627 (uncharacterized LOC645644)
- GHR (growth hormone receptor)
- GRN (granulin precursor)
- GTF2H3 (general transcription factor IIH subunit 3)
- HSPG2 (heparan sulfate proteoglycan 2)
- IFT122 (intraflagellar transport 122)
- IFT81 (intraflagellar transport 81)
- IGHM (immunoglobulin heavy constant mu)
- IL6ST (interleukin 6 cytokine family signal transducer)
- ITGB3BP (integrin subunit beta 3 binding protein)
- KIF22 (kinesin family member 22)
- KIR2DS5 (killer cell immunoglobulin like receptor, two Ig domains and short cytoplasmic tail 5)
- MARS1 (methionyl-tRNA synthetase 1)
- MLN (motilin)
- MOCS2 (molybdenum cofactor synthesis 2)
- MPZL1 (myelin protein zero like 1)
- NKAPD1 (NKAP domain containing 1)
- NPDC1 (neural proliferation, differentiation and control 1)
- NPHP4 (nephrocystin 4)
- NR4A3 (nuclear receptor subfamily 4 group A member 3)
- NRIP3 (nuclear receptor interacting protein 3)
- OAS1 (2'-5'-oligoadenylate synthetase 1)
- PDIA5 (protein disulfide isomerase family A member 5)
- PHKA1 (phosphorylase kinase regulatory subunit alpha 1)
- PLCE1 (phospholipase C epsilon 1)
- PPP1CA (protein phosphatase 1 catalytic subunit alpha)
- PRPF18 (pre-mRNA processing factor 18)
- PSMD10 (proteasome 26S subunit, non-ATPase 10)
- RBKS (ribokinase)
- SFRP1 (secreted frizzled related protein 1)
- SLC27A3 (solute carrier family 27 member 3)
- TANK (TRAF family member associated NFKB activator)
- TBC1D1 (TBC1 domain family member 1)
- TCP11L1 (t-complex 11 like 1)
- TG (thyroglobulin)
- TGFB2 (transforming growth factor beta 2)
- TJAP1 (tight junction associated protein 1)
- TLCD3A (TLC domain containing 3A)
- USP15 (ubiquitin specific peptidase 15)
- VEGFA (vascular endothelial growth factor A)
- WASHC3 (WASH complex subunit 3)
- XIST (X inactive specific transcript)
- ZNF10 (zinc finger protein 10)
- ZNF329 (zinc finger protein 329)
- ZNF821 (zinc finger protein 821)
- ZNF83 (zinc finger protein 83)

Down-regulated or lower (76):
- ACSBG1 (acyl-CoA synthetase bubblegum family member 1)
- AICDA (activation induced cytidine deaminase)
- ALX3 (ALX homeobox 3)
- ANXA11 (annexin A11)
- API5 (apoptosis inhibitor 5)
- APIP (APAF1 interacting protein)
- ARHGAP25 (Rho GTPase activating protein 25)
- ARMC9 (armadillo repeat containing 9)
- ASB1 (ankyrin repeat and SOCS box containing 1)
- ATF7IP (activating transcription factor 7 interacting protein)
- ATG3 (autophagy related 3)
- ATXN7L1 (ataxin 7 like 1)
- BABAM2 (BRISC and BRCA1 A complex member 2)
- BHMT (betaine--homocysteine S-methyltransferase)
- CACNB1 (calcium voltage-gated channel auxiliary subunit beta 1)
- CAPNS1 (calpain small subunit 1)
- CAPRIN1 (cell cycle associated protein 1)
- CCHCR1 (coiled-coil alpha-helical rod protein 1)
- CCL5 (C-C motif chemokine ligand 5)
- CD86 (CD86 molecule)
- CELSR3 (cadherin EGF LAG seven-pass G-type receptor 3)
- CETN2 (centrin 2)
- CHD7 (chromodomain helicase DNA binding protein 7)
- CIB2 (calcium and integrin binding family member 2)
- CPNE6 (copine 6)
- CPS1 (carbamoyl-phosphate synthase 1)
- CPS1-IT1 (CPS1 intronic transcript 1)
- CSN2 (casein beta)
- CSNK1A1 (casein kinase 1 alpha 1)
- CTAGE11P (CTAGE family member 11, pseudogene)
- DAXX (death domain associated protein)
- DDR1 (discoidin domain receptor tyrosine kinase 1)
- DDX3X (DEAD-box helicase 3 X-linked)
- DICER1 (dicer 1, ribonuclease III)
- DOCK6 (dedicator of cytokinesis 6)
- DPM3 (dolichyl-phosphate mannosyltransferase subunit 3, regulatory)
- DYRK1B (dual specificity tyrosine phosphorylation regulated kinase 1B)
- EGFR (epidermal growth factor receptor)
- EHMT1 (euchromatic histone lysine methyltransferase 1)
- EID1 (EP300 interacting inhibitor of differentiation 1)
- ERC2-IT1 (ERC2 intronic transcript 1)
- FAM234B (family with sequence similarity 234 member B)
- FGA (fibrinogen alpha chain)
- FMO2 (flavin containing dimethylaniline monoxygenase 2)
- FN1 (fibronectin 1)
- GTF2E2 (general transcription factor IIE subunit 2)
- GYG2 (glycogenin 2)
- H2AC8 (H2A clustered histone 8)
- HRH3 (histamine receptor H3)
- HROB (homologous recombination factor with OB-fold)
- KCTD5 (potassium channel tetramerization domain containing 5)
- LINC01565 (long independently transcribed non-coding RNA 1565)
- LPGAT1 (lysophosphatidylglycerol acyltransferase 1)
- MAPKAPK2 (MAPK activated protein kinase 2)
- MELK (maternal embryonic leucine zipper kinase)
- MICALL1 (MICAL like 1)
- MYDGF (myeloid derived growth factor)
- NIPSNAP1 (nipsnap homolog 1)
- NUS1P3 (NUS1 pseudogene 3)
- OXA1L (OXA1L mitochondrial inner membrane insertase)
- PHGDH (phosphoglycerate dehydrogenase)
- PHKG2 (phosphorylase kinase catalytic subunit gamma 2)
- RAB4A (RAB4A, member RAS oncogene family)
- RECK (reversion inducing cysteine rich protein with kazal motifs)
- RPN1 (ribophorin I)
- SCARB1 (scavenger receptor class B member 1)
- STAT5B (signal transducer and activator of transcription 5B)
- TXNL4B (thioredoxin like 4B)
- WDR26 (WD repeat domain 26)
- WDTC1 (WD and tetratricopeptide repeats 1)
- ZNF783 (zinc finger protein 783)
- ZNF787 (zinc finger protein 787)
- ZNF79 (zinc finger protein 79)
- ZNHIT2 (zinc finger HIT-type containing 2)
- ZNHIT3 (zinc finger HIT-type containing 3)
- ZNHIT6 (zinc finger HIT-type containing 6)
